# CPC014 HT29 6H-BRD-K69852452-10.0

Organism: Homo sapiens
Source: Enrichr library LINCS L1000 Chem Pert
Set type: genes differentially expressed after treatment with a drug or compound
Resource: https://clue.io/

Up-regulated or higher (197):
NOTCH1, HLA-DQB1, PLS1, FZD3, APBA1, LAP3, RREB1, EIF1AX, PTK2B, HLTF, CDHR1, ADCYAP1, XRCC4, RBMX, FN1, SLC14A2, ARHGAP33, ATP2B3, FZD1, CALM3, FXYD5, DDIT4, CORO1A, HTR5A, NR0B1,
BTD, CCR9, HNF4G, COL1A1, CNPY2, BRWD1, COQ8A, AASS, GYS1, NR2F6, CEP97, ICAM3, GLRX3, KERA, EIF2B3, GPR22, MPIG6B, C5, CHMP1B, APOE, HSP90B1, NABP1, EPS8L1, GABRB3, LIMCH1,
CCDC144A, PHGDH, CACNG5, CFH, BAP1, HIGD2A, HNRNPAB, INTS3, APOO, PPP1R14B, HEMK1, ASIC2, PKLR, TWF2, FOXC2, BSPRY, CDC40, GLP2R, PPCDC, CD44, ARHGEF15, ASPA, AMZ2, UBQLN2, LSM14A,
DICER1, DYNC1LI2, CCL25, CIAO3, ARHGEF3, BTN2A2, CAPZA2, COPZ2, ECHDC1, CCHCR1, HEBP1, VAV3, HOMER2, FAM149B1, PRCP, GMCL1, IL21R, IL17RC, SH3BP5, PNLIPRP2, CDK13, POLD4, SORBS1, BCLAF1, WNT7A,
HADHA, C11orf71, DPM2, PMP22, ARL6IP1, ATP11A, ALDH3A1, AP2S1, AK2, DVL1, UTP14A, CLEC16A, MAP3K7, CEP72, TCERG1, PMM2, APEH, RARB, PMPCA, ENSA, SMC1A, DERA, ZNF586, VWA7, NPEPL1,
EPS8, MIA2, ADCY2, REEP5, CDC45, JPT2, GPR107, XYLB, ITGB3, CTBP1, CLU, SOX11, ST3GAL6, BNC2, G3BP2, AURKA, CILP, WSB2, ASB4, NFATC3, PSMA2, CYLD, DUSP5, KLHL21, ASMTL,
CNTN1, NREP, ERG, ADH5, HSD17B11, AMDHD2, REEP4, EN1, LOXL3, SUB1, HYMAI, DNAJC9, TMEM258, TNK2, KNL1, OR10H2, CD40, ANKRA2, NPBWR2, AKAP8L, EPOR, NR0B2, REG1CP, EDEM3, CACFD1,
AQP1, NOP16, ETV2, FSCN1, MAOA, AKR1B1, APPBP2, RPA1, BMP7, DCLK1, WASHC3, PRKAG2, ERLIN1, MNAT1, ARHGAP28, HLF, ARHGAP35, C1QA, ZNF813, CCDC59, CEP68, POLG2

Down-regulated or lower (58):
- CLN5 (CLN5 lysosomal BMP synthase)
- ADK (adenosine kinase)
- FKBP4 (FKBP prolyl isomerase 4)
- CASP3 (caspase 3)
- MTCL1 (microtubule crosslinking factor 1)
- CRYZ (crystallin zeta)
- FAM162A (family with sequence similarity 162 member A)
- ACOT7 (acyl-CoA thioesterase 7)
- ECEL1 (endothelin converting enzyme like 1)
- RASGRF1 (Ras protein specific guanine nucleotide releasing factor 1)
- OXCT1 (3-oxoacid CoA-transferase 1)
- TAT (tyrosine aminotransferase)
- DCPS (decapping enzyme, scavenger)
- HAMP (hepcidin antimicrobial peptide)
- FCER2 (Fc epsilon receptor II)
- ZSCAN12 (zinc finger and SCAN domain containing 12)
- GNA12 (G protein subunit alpha 12)
- EYA2 (EYA transcriptional coactivator and phosphatase 2)
- NRP1 (neuropilin 1)
- API5 (apoptosis inhibitor 5)
- LIPA (lipase A, lysosomal acid type)
- ABCF1 (ATP binding cassette subfamily F member 1)
- ACTR5 (actin related protein 5)
- EGFR (epidermal growth factor receptor)
- CYP11A1 (cytochrome P450 family 11 subfamily A member 1)
- HIF1AN (hypoxia inducible factor 1 subunit alpha inhibitor)
- NUS1P3 (NUS1 pseudogene 3)
- AP1S2 (adaptor related protein complex 1 subunit sigma 2)
- IL6 (interleukin 6)
- GABRE (gamma-aminobutyric acid type A receptor subunit epsilon)
- JADE2 (jade family PHD finger 2)
- TGM1 (transglutaminase 1)
- ASAH1 (N-acylsphingosine amidohydrolase 1)
- CTTN (cortactin)
- DCP1A (decapping mRNA 1A)
- CLEC7A (C-type lectin domain containing 7A)
- ATP6V0C (ATPase H+ transporting V0 subunit c)
- BMP5 (bone morphogenetic protein 5)
- MAPKAPK2 (MAPK activated protein kinase 2)
- STAT5B (signal transducer and activator of transcription 5B)
- DDX19A (DEAD-box helicase 19A)
- CSGALNACT2 (chondroitin sulfate N-acetylgalactosaminyltransferase 2)
- RECK (reversion inducing cysteine rich protein with kazal motifs)
- DDX3X (DEAD-box helicase 3 X-linked)
- CCDC40 (coiled-coil domain 40 molecular ruler complex subunit)
- DAG1 (dystroglycan 1)
- DAXX (death domain associated protein)
- AP3S2 (adaptor related protein complex 3 subunit sigma 2)
- AKR7A3 (aldo-keto reductase family 7 member A3)
- CDK10 (cyclin dependent kinase 10)
- RXYLT1 (ribitol xylosyltransferase 1)
- CIITA (class II major histocompatibility complex transactivator)
- PAH (phenylalanine hydroxylase)
- ANAPC5 (anaphase promoting complex subunit 5)
- CXCR5 (C-X-C motif chemokine receptor 5)
- CCDC33 (coiled-coil domain containing 33)
- TMEM230 (transmembrane protein 230)
- DENND3 (DENN domain containing 3)
